Gene set: CPC013 A549 6H-geldanamycin-10.0
Species: Homo sapiens
Database: Enrichr library LINCS L1000 Chem Pert
Set type: genes differentially expressed after treatment with a drug or compound
Resource: https://clue.io/

Up-regulated or higher (86):
ABCC6, ADAMTS2, ADGRB1, AHNAK, ANK2, AOAH, ARFRP1, ARL3, ARTN, ASIC2, ASMT, ATXN7L1, B4GALT1, BABAM2, BAHD1, BIN1, BLNK, BLOC1S1, BMP8B, BSPRY, CAPNS1, CAPZB, CASKIN2, CASP10, CD4,
CD55, CD81, CD84, CDC27, CEACAM1, CENPC, CENPM, CEP83, CETN2, CIB2, CLDN18, CLN3, CLSPN, CNNM3, CPS1, CPS1-IT1, CREBBP, CRK, CYB5B, DDX19A, DENND3, DEPDC5, DIAPH1, DNAH3, DOCK9,
DOK4, EHD1, EIF1AX, EML3, EPHB1, ERG, FAM163A, FGFR2, FMO3, GATA3, GNG11, GYS1, HADHB, HCG4B, HESX1, HSPH1, IGHM, IKBKE, JMJD6, KCTD5, LINC01565, MAN2B1, MELK, MSRA, NOP16,
PCNX4, PHGDH, PLSCR1, PTK2B, RNH1, RPL39L, TBC1D31, TM9SF3, WDR26, ZNF586, ZNF862

Down-regulated or lower (93):
ACTG1, ADCY9, ALOX5AP, APMAP, AQP1, ATXN10, BCAR3, BNIP3, BTN3A2, CA14, CARMIL1, CCDC25, CCL8, CDC42, CDK7, CETN3, CLEC7A, COCH, CUL9, CXCR5, DLEC1, DTNA, DTNB, EDA2R, EDEM1,
EIF5A, GAPDH, HAVCR1, HSPG2, HTR5A, HUNK, HUS1, ID3, ID4, IL13RA1, IL16, IL22RA1, IMPDH1, INPP4A, IQSEC3, ITGB5, ITSN1, KDM4A, KIAA0509, KIF5C, KLHL26, KRT31, LHCGR, LMO4, MFNG,
NAV2, NOX4, NPAS1, NPAS2, NPR2, NPRL3, NQO2, NR0B1, NR0B2, NR4A3, NRF1, P2RY2, PAH, PLSCR2, PLXDC1, PLXNA1, PODXL, POU3F2, PPFIBP2, PPIA, PPP1R14B, PRUNE1, PTPRC, PYCR3, RFPL2,
RFX1, RIMS2, RNASEH2A, RPAIN, RRAGA, SLC29A1, SLC38A7, SPPL2B, SQLE, SSTR3, SYNRG, TAPBPL, TCF12, TCFL5, TGM1, TM4SF1, WDR7, XIST
